Organism: Homo sapiens
Source: Harmonizome dataset Carcinogenome Chemical Perturbation Carcinogenicity Signatures
Set type: small molecule perturbation
Association: gene-small molecule perturbation associations by differential expression of gene following small molecule perturbation
Measurement: gene expression by L1000 assay

Increased expression (77):
- PNKP (polynucleotide kinase 3'-phosphatase)
- PCK2 (phosphoenolpyruvate carboxykinase 2, mitochondrial)
- SNAP25 (synaptosome associated protein 25)
- HERC6 (HECT and RLD domain containing E3 ubiquitin protein ligase family member 6)
- KDM5A (lysine demethylase 5A)
- GPER1 (G protein-coupled estrogen receptor 1)
- WIF1 (Wnt inhibitory factor 1)
- PHGDH (phosphoglycerate dehydrogenase)
- DENND2D (DENN domain containing 2D)
- PYCR1 (pyrroline-5-carboxylate reductase 1)
- PPP1R13B (protein phosphatase 1 regulatory subunit 13B)
- SYT1 (synaptotagmin 1)
- STMN2 (stathmin 2)
- AARS1 (alanyl-tRNA synthetase 1)
- NSG2 (neuronal vesicle trafficking associated 2)
- GSTZ1 (glutathione S-transferase zeta 1)
- GARRE1 (granule associated Rac and RHOG effector 1)
- ISG15 (ISG15 ubiquitin like modifier)
- SNAP91 (synaptosome associated protein 91)
- RPS6KA1 (ribosomal protein S6 kinase A1)
- OAS2 (2'-5'-oligoadenylate synthetase 2)
- ABL1 (ABL proto-oncogene 1, non-receptor tyrosine kinase)
- PKIG (cAMP-dependent protein kinase inhibitor gamma)
- ORMDL2 (ORMDL sphingolipid biosynthesis regulator 2)
- DDX60 (DExD/H-box helicase 60)
- LYRM1 (LYR motif containing 1)
- CARTPT (CART prepropeptide)
- GNB1 (G protein subunit beta 1)
- PCCB (propionyl-CoA carboxylase subunit beta)
- MX1 (MX dynamin like GTPase 1)
- SLC12A5 (solute carrier family 12 member 5)
- CHGB (chromogranin B)
- STAMBP (STAM binding protein)
- ELP3 (elongator acetyltransferase complex subunit 3)
- NEFM (neurofilament medium chain)
- LGI1 (leucine rich glioma inactivated 1)
- ADIPOR2 (adiponectin receptor 2)
- IFIT1 (interferon induced protein with tetratricopeptide repeats 1)
- MOAP1 (modulator of apoptosis 1)
- ADAR (adenosine deaminase RNA specific)
- INTS3 (integrator complex subunit 3)
- GABRA1 (gamma-aminobutyric acid type A receptor subunit alpha1)
- PENK (proenkephalin)
- VSNL1 (visinin like 1)
- OAS3 (2'-5'-oligoadenylate synthetase 3)
- IARS1 (isoleucyl-tRNA synthetase 1)
- NPY (neuropeptide Y)
- MRPS16 (mitochondrial ribosomal protein S16)
- ENDOD1 (endonuclease domain containing 1)
- EPRS1 (glutamyl-prolyl-tRNA synthetase 1)
- GSK3B (glycogen synthase kinase 3 beta)
- LRRN3 (leucine rich repeat neuronal 3)
- ETNPPL (ethanolamine-phosphate phospho-lyase)
- OASL (2'-5'-oligoadenylate synthetase like)
- ABCB1 (ATP binding cassette subfamily B member 1)
- EIF2AK2 (eukaryotic translation initiation factor 2 alpha kinase 2)
- DDX24 (DEAD-box helicase 24)
- RUNDC3A (RUN domain containing 3A)
- SLC26A3 (solute carrier family 26 member 3)
- RUNDC3B (RUN domain containing 3B)
- OAS1 (2'-5'-oligoadenylate synthetase 1)
- TCERG1 (transcription elongation regulator 1)
- UQCRC2 (ubiquinol-cytochrome c reductase core protein 2)
- GABRG2 (gamma-aminobutyric acid type A receptor subunit gamma2)
- ATMIN (ATM interactor)
- TMBIM6 (transmembrane BAX inhibitor motif containing 6)
- PSAT1 (phosphoserine aminotransferase 1)
- ZFAND3 (zinc finger AN1-type containing 3)
- CMTR1 (cap methyltransferase 1)
- YARS1 (tyrosyl-tRNA synthetase 1)
- NELL1 (neural EGFL like 1)
- PGR (progesterone receptor)
- SCG2 (secretogranin II)
- CEBPD (CCAAT enhancer binding protein delta)
- ASTN1 (astrotactin 1)
- IFI44L (interferon induced protein 44 like)
- TRAPPC2L (trafficking protein particle complex subunit 2L)

Decreased expression (53):
HMG20B, TUBB6, SLC25A46, SGK1, PCNA, PSRC1, CBR3, CD320, MSMO1, ACAA1, INSIG1, CDS2, SUPV3L1, NT5DC2, MSN, HSPA1A, ELOVL6, DHCR24, ADIPOQ, HMGCR, PITX1, SH3BP4, PHLDA3, RNASE4, PANK2,
GABRE, PFN1, S100A4, TPSAB1, ACO1, RIPK4, KRT4, TIPARP, NSDHL, DCT, PLIN1, AGPAT2, NR2F1, MAPKAPK3, COTL1, MITF, RRP1B, MRPL4, HCAR3, DTX2, BASP1, MAVS, SLC39A1, ETV4, CIDEC,
NAB1, TUBB4B, ANG

Set: CRCGN015_MCF10A.TP53.M_24H:O16
5-nitroacenaphthene 98.4 um perturbation at 24 h in MCF10A.TP53.M (Carcinogenome)
